Set: CRCGN010_HEPG2_24H:O10
Species: Homo sapiens
Database: Harmonizome dataset Carcinogenome Chemical Perturbation Carcinogenicity Signatures
Description: 1-phenylazo-2-naphthol 5.0 um perturbation at 24 h in HEPG2 (Carcinogenome)
Set type: small molecule perturbation
Association: gene-small molecule perturbation associations by differential expression of gene following small molecule perturbation
Measurement: gene expression by L1000 assay

Increased expression (105):
- TXNRD1 (thioredoxin reductase 1)
- HMOX1 (heme oxygenase 1)
- ABCB6 (ATP binding cassette subfamily B member 6 (LAN blood group))
- CTSL (cathepsin L)
- ABHD4 (abhydrolase domain containing 4, N-acyl phospholipase B)
- SQSTM1 (sequestosome 1)
- RAP1GAP (RAP1 GTPase activating protein)
- HERC6 (HECT and RLD domain containing E3 ubiquitin protein ligase family member 6)
- VAT1 (vesicle amine transport 1)
- ZFP36 (ZFP36 zinc finger CCCH-type)
- UGDH (UDP-glucose 6-dehydrogenase)
- KEAP1 (kelch like ECH associated protein 1)
- GSTZ1 (glutathione S-transferase zeta 1)
- NUDT9 (nudix hydrolase 9)
- MVP (major vault protein)
- FAH (fumarylacetoacetate hydrolase)
- NOSIP (nitric oxide synthase interacting protein)
- PPARG (peroxisome proliferator activated receptor gamma)
- NUCB2 (nucleobindin 2)
- RPP38 (ribonuclease P/MRP subunit p38)
- SQOR (sulfide quinone oxidoreductase)
- ALAS1 (5'-aminolevulinate synthase 1)
- CBR1 (carbonyl reductase 1)
- FOSL1 (FOS like 1, AP-1 transcription factor subunit)
- TIPARP (TCDD inducible poly(ADP-ribose) polymerase)
- TEX10 (testis expressed 10)
- CHMP6 (charged multivesicular body protein 6)
- LPAR2 (lysophosphatidic acid receptor 2)
- CGRRF1 (cell growth regulator with ring finger domain 1)
- STK10 (serine/threonine kinase 10)
- SLC75A1 (solute carrier family 75 member 1)
- CARMIL1 (capping protein regulator and myosin 1 linker 1)
- LCN2 (lipocalin 2)
- PNKP (polynucleotide kinase 3'-phosphatase)
- MGAT4B (alpha-1,3-mannosyl-glycoprotein 4-beta-N-acetylglucosaminyltransferase B)
- KLHL21 (kelch like family member 21)
- MYC (MYC proto-oncogene, bHLH transcription factor)
- PXMP2 (peroxisomal membrane protein 2)
- NR1H2 (nuclear receptor subfamily 1 group H member 2)
- BAG3 (BAG cochaperone 3)
- MLLT11 (MLLT11 transcription factor 7 cofactor)
- RFNG (RFNG O-fucosylpeptide 3-beta-N-acetylglucosaminyltransferase)
- GNAI1 (G protein subunit alpha i1)
- TMEM50A (transmembrane protein 50A)
- CXCR4 (C-X-C motif chemokine receptor 4)
- H2BC12 (H2B clustered histone 12)
- NANOS3 (nanos C2HC-type zinc finger 3)
- ABL1 (ABL proto-oncogene 1, non-receptor tyrosine kinase)
- HERC5 (HECT and RLD domain containing E3 ubiquitin protein ligase 5)
- MAFG (MAF bZIP transcription factor G)
- ID2 (inhibitor of DNA binding 2)
- POLD4 (DNA polymerase delta 4, accessory subunit)
- CIAO3 (cytosolic iron-sulfur assembly component 3)
- EVL (Enah/Vasp-like)
- TPRA1 (transmembrane protein adipocyte associated 1)
- DDX42 (DEAD-box helicase 42)
- STX1A (syntaxin 1A)
- STX4 (syntaxin 4)
- SMAD3 (SMAD family member 3)
- MOK (MOK protein kinase)
- OAS3 (2'-5'-oligoadenylate synthetase 3)
- HSPA1A (heat shock protein family A (Hsp70) member 1A)
- AXIN1 (axin 1)
- EPHX1 (epoxide hydrolase 1)
- CDC45 (cell division cycle 45)
- UGT1A10 (UDP glucuronosyltransferase family 1 member A10)
- AMDHD2 (amidohydrolase domain containing 2)
- INPP1 (inositol polyphosphate-1-phosphatase)
- IFIT1 (interferon induced protein with tetratricopeptide repeats 1)
- KCNK1 (potassium two pore domain channel subfamily K member 1)
- ABCC2 (ATP binding cassette subfamily C member 2)
- ATP11B (ATPase phospholipid transporting 11B (putative))
- DHRS7 (dehydrogenase/reductase 7)
- NMU (neuromedin U)
- LPGAT1 (lysophosphatidylglycerol acyltransferase 1)
- BLMH (bleomycin hydrolase)
- PRKCD (protein kinase C delta)
- RNF103 (ring finger protein 103)
- CRYZ (crystallin zeta)
- ABHD6 (abhydrolase domain containing 6, acylglycerol lipase)
- DUSP6 (dual specificity phosphatase 6)
- TWF2 (twinfilin actin binding protein 2)
- ANXA5 (annexin A5)
- HMG20B (high mobility group 20B)
- LHFPL2 (LHFPL tetraspan subfamily member 2)
- SRC (SRC proto-oncogene, non-receptor tyrosine kinase)
- ISG15 (ISG15 ubiquitin like modifier)
- FCHO1 (FCH and mu domain containing endocytic adaptor 1)
- GCLC (glutamate-cysteine ligase catalytic subunit)
- AKR1C1 (aldo-keto reductase family 1 member C1)
- CDC25B (cell division cycle 25B)
- CXCL2 (C-X-C motif chemokine ligand 2)
- HDGFL3 (HDGF like 3)
- TEX2 (testis expressed 2)
- COPS5 (COP9 signalosome subunit 5)
- SLC67A1 (solute carrier family 67 member 1)
- MINDY1 (MINDY lysine 48 deubiquitinase 1)
- CEBPD (CCAAT enhancer binding protein delta)
- LY6E (lymphocyte antigen 6 family member E)
- KDM5A (lysine demethylase 5A)
- CCNF (cyclin F)
- GCLM (glutamate-cysteine ligase modifier subunit)
- MIDEAS (mitotic deacetylase associated SANT domain protein)
- SCPEP1 (serine carboxypeptidase 1)
- GSR (glutathione-disulfide reductase)

Decreased expression (120):
- CDC20 (cell division cycle 20)
- HERPUD1 (homocysteine inducible ER protein with ubiquitin like domain 1)
- TARBP1 (tRNA guanosine 2 -O-methyltransferase TARBP1)
- LDHD (lactate dehydrogenase D)
- PSRC1 (proline and serine rich coiled-coil 1)
- MRPS2 (mitochondrial ribosomal protein S2)
- PEG10 (paternally expressed 10)
- FGFR4 (fibroblast growth factor receptor 4)
- AURKB (aurora kinase B)
- ZNF586 (zinc finger protein 586)
- OXA1L (OXA1L mitochondrial inner membrane insertase)
- CDK1 (cyclin dependent kinase 1)
- SLC7A5 (solute carrier family 7 member 5)
- PLEKHJ1 (pleckstrin homology domain containing J1)
- CASP7 (caspase 7)
- NUP85 (nucleoporin 85)
- UBE2C (ubiquitin conjugating enzyme E2 C)
- CCNB1 (cyclin B1)
- STMN1 (stathmin 1)
- CCNB2 (cyclin B2)
- NT5DC2 (5'-nucleotidase domain containing 2)
- MYBL2 (MYB proto-oncogene like 2)
- HMGCS1 (3-hydroxy-3-methylglutaryl-CoA synthase 1)
- PCNA (proliferating cell nuclear antigen)
- MELK (maternal embryonic leucine zipper kinase)
- HAT1 (histone acetyltransferase 1)
- TOP2A (DNA topoisomerase II alpha)
- DCK (deoxycytidine kinase)
- DNAJA3 (DnaJ heat shock protein family (Hsp40) member A3)
- ZMIZ1 (zinc finger MIZ-type containing 1)
- IARS2 (isoleucyl-tRNA synthetase 2, mitochondrial)
- MYL9 (myosin light chain 9)
- TRIB3 (tribbles pseudokinase 3)
- DNM1L (dynamin 1L)
- CCNA2 (cyclin A2)
- YKT6 (YKT6 vesicular SNARE protein)
- CHEK1 (checkpoint kinase 1)
- TLR4 (toll like receptor 4)
- SNX11 (sorting nexin 11)
- HMGCR (3-hydroxy-3-methylglutaryl-CoA reductase)
- POLR1A (RNA polymerase I subunit A)
- HMGA2 (high mobility group AT-hook 2)
- TCTN1 (tectonic family member 1)
- GOLT1B (golgi transport 1B)
- DDX3Y (DEAD-box helicase 3 Y-linked)
- BUB1B (BUB1 mitotic checkpoint serine/threonine kinase B)
- TMEM106C (transmembrane protein 106C)
- PECR (peroxisomal trans-2-enoyl-CoA reductase)
- USP6NL (USP6 N-terminal like)
- EPB41L2 (erythrocyte membrane protein band 4.1 like 2)
- B4GAT1 (beta-1,4-glucuronyltransferase 1)
- KIF14 (kinesin family member 14)
- RACGAP1 (Rac GTPase activating protein 1)
- H2AX (H2A.X variant histone)
- PRPF4 (pre-mRNA splicing tri-snRNP complex factor PRPF4)
- NDC1 (NDC1 transmembrane nucleoporin)
- MAD2L1 (mitotic arrest deficient 2 like 1)
- KL (klotho)
- CPSF4 (cleavage and polyadenylation specific factor 4)
- GTF2A2 (general transcription factor IIA subunit 2)
- SUV39H1 (SUV39H1 histone lysine methyltransferase)
- POLE2 (DNA polymerase epsilon 2, accessory subunit)
- ECH1 (enoyl-CoA hydratase 1)
- HYDIN (HYDIN axonemal central pair apparatus protein)
- KLK5 (kallikrein related peptidase 5)
- ISOC1 (isochorismatase domain containing 1)
- MEFV (MEFV innate immunity regulator, pyrin)
- STUB1 (STIP1 homology and U-box containing protein 1)
- EDN1 (endothelin 1)
- NCAPD2 (non-SMC condensin I complex subunit D2)
- RFC3 (replication factor C subunit 3)
- ZWINT (ZW10 interacting kinetochore protein)
- NUDT15 (nudix hydrolase 15)
- DBR1 (debranching RNA lariats 1)
- LY75-CD302 (LY75-CD302 readthrough)
- RPAP3 (RNA polymerase II associated protein 3)
- RPS4Y1 (ribosomal protein S4 Y-linked 1)
- ZNF528 (zinc finger protein 528)
- FAIM (Fas apoptotic inhibitory molecule)
- LSM5 (LSM5 homolog, U6 small nuclear RNA and mRNA degradation associated)
- PLK1 (polo like kinase 1)
- ZNF253 (zinc finger protein 253)
- HOXB9 (homeobox B9)
- POF1B (POF1B actin binding protein)
- NUDCD3 (NudC domain containing 3)
- VIL1 (villin 1)
- FN3K (fructosamine 3 kinase)
- CROT (carnitine O-octanoyltransferase)
- FDFT1 (farnesyl-diphosphate farnesyltransferase 1)
- ENOPH1 (enolase-phosphatase 1)
- SUMO4 (small ubiquitin like modifier 4)
- KIF11 (kinesin family member 11)
- GPR88 (G protein-coupled receptor 88)
- ITFG1 (integrin alpha FG-GAP repeat containing 1)
- DNMT1 (DNA methyltransferase 1)
- NIPSNAP1 (nipsnap homolog 1)
- TMEM97 (transmembrane protein 97)
- MYO10 (myosin X)
- B3GNT2 (UDP-GlcNAc:betaGal beta-1,3-N-acetylglucosaminyltransferase 2)
- KLK6 (kallikrein related peptidase 6)
- SOAT2 (sterol O-acyltransferase 2)
- ZNF506 (zinc finger protein 506)
- POLD2 (DNA polymerase delta 2, accessory subunit)
- ARHGAP8 (Rho GTPase activating protein 8)
- ICAM1 (intercellular adhesion molecule 1)
- NPC1 (NPC intracellular cholesterol transporter 1)
- GLOD4 (glyoxalase domain containing 4)
- PPP1R16B (protein phosphatase 1 regulatory subunit 16B)
- RNASE6 (ribonuclease A family member 6)
- CCL17 (C-C motif chemokine ligand 17)
- TSPAN12 (tetraspanin 12)
- SNRPA (small nuclear ribonucleoprotein polypeptide A)
- RBFOX1 (RNA binding fox-1 homolog 1)
- BARX2 (BARX homeobox 2)
- AIG1 (androgen induced 1)
- BIRC5 (baculoviral IAP repeat containing 5)
- ERBB2 (erb-b2 receptor tyrosine kinase 2)
- DNAJB6 (DnaJ heat shock protein family (Hsp40) member B6)
- NLRX1 (NLR family member X1)
- ECHS1 (enoyl-CoA hydratase, short chain 1)
